# Genes Down-Regulated In Htt103Q Changed Genes In Yeast GSE18644

Organism: Homo sapiens
Source: Enrichr library HDSigDB Human 2021
Set type: gene signatures collected for Huntington's disease research
Resource: https://www.hdinhd.org/

Genes (23):
- POLR1E (RNA polymerase I subunit E)
- NGDN (neuroguidin)
- PRMT8 (protein arginine methyltransferase 8)
- DDX31 (DEAD-box helicase 31)
- ADIPOR1 (adiponectin receptor 1)
- SLC25A29 (solute carrier family 25 member 29)
- TRMT11 (tRNA methyltransferase 11)
- UTP6 (UTP6 small subunit processome component)
- RRP9 (ribosomal RNA processing 9, U3 small nucleolar RNA binding protein)
- ADA (adenosine deaminase)
- AATF (apoptosis antagonizing transcription factor)
- RRAS2 (RAS related 2)
- SPO11 (SPO11 initiator of meiotic double strand breaks)
- RPIA (ribose 5-phosphate isomerase A)
- DDX17 (DEAD-box helicase 17)
- PRMT1 (protein arginine methyltransferase 1)
- ADIPOR2 (adiponectin receptor 2)
- DDX5 (DEAD-box helicase 5)
- ZNF593 (zinc finger protein 593)
- MINPP1 (multiple inositol-polyphosphate phosphatase 1)
- GID4 (GID complex subunit 4 homolog)
- SLC35F5 (solute carrier family 35 member F5)
- DUS1L (dihydrouridine synthase 1 like)

Study: GSE18644
